Organism: Chlorocebus sabaeus
Source: BioGRID ORCS
Library: CRISPRn Targeted Library (Flynn, 2021) (CRISPRn, knockout, Cas9)
Format: Pool, positive and negative selection
Genes scored: 1345
Analysis: Delta Z scores
Hit criterion: Score.1 (Z-score) < 0.0 AND Score.2 (FDR) <= 0.001 OR Score.1 (Z-score) > 0.0 AND Score.2 (FDR) <= 0.001
Study: Flynn RA (2021), PMID 33743211

Hits (523):
ACE2, CTSL, MARS2, SMARCA4, UBA1, DRG1, DHX30, RPS3, LETM1, RNY4, ZC3H15, TMEM40, PSMA3, ARHGAP5, PSMC6, EIF3D, HNRNPF, DDX39A, KIF5B, HSD17B10, AKAP8, CAP1, RPL30, DNAJB1, RBM47,
KARS1, CDK1, SLC25A13, PCBP2, KTN1, NDUFA12, PRPF6, EEF1G, FXR2, SAFB2, TNPO1, PSMD2, PSMD14, RPS4X, HMGB1, CUL3, RNY1, RPL8, CBR4, YWHAE, SARS2, NDUFV2, FMR1, DYNLL1, TACO1,
TRMU, DERPC, SLC25A5, RPLP0, MRPS30, NDUFS8, GPI, CSDE1, SELENOO, MRPL11, SET, STOML2, PSMB5, TRA2B, CSTF2, RPS12, PSMD11, RNH1, NAP1L4, FTSJ2, VASP, RPS9, PUM2, CAPRIN1, DAD1,
MSI1, NAPRT, TOMM22, ARPC4, UQCRFS1, SF3B3, VIM, PRPS1, PAIP1, ALDH7A1, LGALS7, RPS5, ACSL4, TRMT112, AK3, LSG1, RPS8, ENO3, PDCD6, TOMM70, HELZ, LMNA, DNLZ, PRKAR1A, SNRPE,
UBE2L3, MSN, IGF2BP3, DDX18, STRBP, SH3BGRL3, ME2, MRPS26, LOC103225124, GIPC1, RPL6, RCC1, PKP2, UPF1, NUFIP2, KIF2C, PHPT1, SPAG17, HNRNPLL, IDH3G, MYOM1, TRIM56, CHORDC1, ATP5F1C, ZNF326,
HARS2, MRM2, HAT1, SNRPB, IDH1, LOC103238262, MARS1, PPIB, ANXA1, HSD17B4, DDX17, MRPL38, LOC103242384, U2AF2, CAPNS1, CAT, ZNF787, YARS1, DAP3, NDUFA5, DDX1, SF3B2, ATP5PB, NLN, PCBP1,
EXOSC6, STX7, UHRF1, TUBB6, VDAC2, TOP1, GSS, LOC103219015, RAB2A, CHCHD2, ETF1, TSLIG3B, FLII, YBX1, PQBP1, RPS14, SBDS, DDX39B, MDH1, PCNA, EIF3E, HNRNPA0, SMU1, POR, ECHDC3,
XRCC5, RPS11, DTYMK, EIF3J, NDUFA6, EWSR1, GATD3, TPM2, NUDC, OR5AK2, ANP32B, DNM2, TXNRD1, NCAPD2, WDR1, APRT, ATPAF2, PTCD3, EIF2S3, CDK11A, WARS1, RNPS1, PLRG1, LSM14A, CPSF4,
ABAT, KRT15, HAGH, GRSF1, PPP2CA, GLRX5, RPL27A, TSLIG3A, MLEC, STT3A, RPL23, EDC4, PSMA7, U2SURP, LOC103242383, CCS, HTATIP2, TRMT10C, ADSS2, RPL10, SLC25A3, KRT73, ZSWIM8, FARS2, MRPS5,
TPM4, DLST, G3BP2, CLTC, KRT18, CMPK1, RNY3, SRSF9, DCPH1, CORO1B, ACTN1, PCM1, MYOF, PRMT1, COPB2, FMC1, EPPK1, GIGYF2, DPYD, UBE2D2, VIRMA, UBE2V1, IMPA2, SULT2A1, TRAM1,
RBM45, PFKP, VAPA, YTHDC1, RPL13A, PABPC4, NIPSNAP2, CKMT2, CPSF3, MAGEB2, ZC4H2, XPNPEP3, RARS2, PDS5A, ALKBH5, SFPQ, COX5A, ACP1, SRSF2, HSP90B1, TMPRSS2, CCT6A, PGM1, CRAT, JPT2,
RNY5, TMED10, SERPINH1, IQGAP1, NQO1, RPL22, MRPS7, SEPTIN2, GORASP2, UGDH, GLUL, ANXA3, CA3, RPL14, SF3A1, PDIA6, ERAL1, TUBB3, GATB, ERP44, OXSM, C1QBP, MTTP, FAM50A, TCERG1,
VDAC1, RCOR2, ZNF638, PGAM1, RBFOX2, YTHDF2, DSC3, NAA15, ARG1, TMCO1, PGK1, PTBP1, BCAM, FDPS, GART, SEPTIN9, RNF213, IDI1, MTHFD1, HNRNPL, RBPMS, ARF4, AP1M1, EMD, LYPLA2,
SRSF12, PLIN2, ANXA7, CDK6, CDC37, SRP9, DCD, BPHL, FIP1L1, LRBA, EFTUD2, LIAS, PITRM1, PON2, ZC3H7A, RPL21, LDHB, RPS28, ARHGAP23, CSRP1, PLIN3, CAPZB, ANXA2, SF3B1, TBL2,
ANP32E, SEC63, CSRP2, SRP72, PARP1, MICALL1, IL36G, ARCN1, TRIM25, PRKCSH, RPN1, NCOA5, MYBPC2, DHCR7, EIF2A, AHSA1, RBM8A, CANX, CABIN1, STAU2, RAN, TKT, AIMP1, EIF4G1, MVD,
PRPF40A, PPP1CB, RBBP7, PVALB, DDX6, RARS1, SAR1A, SMG6, SERBP1, HNRNPU, H1-2, PSMC2, RBMS1, PPP4C, NDUFAF3, TLN1, TARDBP, RPL12, GEMIN5, SEC61B, UBE2K, PUF60, GMPS, RPL26, PSMG1,
MATR3, NANS, EEF2, FARSB, EIF3A, ARL1, GSK3B, DDX5, ALYREF, USP7, CNDP2, MAPK1, GFPT1, GPKOW, SNRNP70, TMEM109, RPA1, ATIC, IPO7, RPS20, LOC103238357, RBBP4, SMS, CAD, DBNL,
PTPN1, RACK1, HSPA4, HSPH1, RPL24, BLMH, SNRPA1, STIP1, ARIH2, PSPH, DHX15, HNRNPD, HSD17B2, SF1, HNRNPR, PFKM, MRPL39, IMPDH2, UBP1, RPL28, BLVRA, SMC2, CCAR2, FDFT1, HDAC1,
SUMO2, NT5C3A, MDN1, LOC119623343, S100P, EIF4E, RBMX, ZNF438, RPS19, HGD, TAF15, SUGT1, BCAS2, ALDH1A1, NAPG, CKAP4, METAP1, CFL1, CDSN, PCYT2, TUBA1B, P4HB, CDC40, GRB7, NSFL1C,
TUBA1A, CNOT2, LRRC59, OTUB1, NUP43, ANXA5, ERH, INF2, RAD23B, PDIA4, DNMT1, ACIN1, ABCE1, UMPS, EIF4G3, PSMB3, CCT3, RBM10, PABPC1, DDOST, WDR33, PSMD5, SLTM, PRP4K, CPA4,
NDUFS2, TMEM33, CKAP5, CTPS1, AQR, RBM39, UBR4, HNRNPA2B1, PRKRA, NUCLEOLIN, BAZ1A, DHX38, HIRA, RPL18A, SUB1, SNRPC, HSPA8, LDHA, KPNA2, NONO, UGP2, ZC3H4, COASY

Screen: Increased/decreased resistance to virus in Vero-E6|VERO C1008, Virus: HKU5-SARS-CoV-1-S ( bat CoV HKU5 expressing the SARS-CoV-1 spike)
A custom mini-pool library was used that targeted 1,331 SARS-CoV-2 interactome proteins to screen for factors that impact virus-induced cell death. The viral screen identified genes that confer resistance (pro-viral) or sensitization (anti-viral) when targeted by sgRNAs. These are indicated by a positive Z-score for enrichment (pro-viral genes knocked out) or depletion (anti-viral genes knocked out), respectively, with a conservative significance threshold of  FDR =< 0.001.
Cells: Vero-E6|VERO C1008 (African green monkey kidney cell line)
Setup: Virus Exposure, 7 Days, Virus: HKU5-SARS-CoV-1-S ( bat CoV HKU5 expressing the SARS-CoV-1 spike)
Phenotype: response to virus
